Gene list: CPC014 A549 6H-BRD-K05104363-10.0
Species: Homo sapiens
Database: Enrichr library LINCS L1000 Chem Pert
Set type: genes differentially expressed after treatment with a drug or compound
Resource: https://clue.io/

Up-regulated or higher (95):
- AAK1 (AP2 associated kinase 1)
- ACO2 (aconitase 2)
- ADCY9 (adenylate cyclase 9)
- ADH5 (alcohol dehydrogenase 5 (class III), chi polypeptide)
- AFF1 (ALF transcription elongation factor 1)
- AGPAT2 (1-acylglycerol-3-phosphate O-acyltransferase 2)
- AKAP13 (A-kinase anchoring protein 13)
- AKR1C3 (aldo-keto reductase family 1 member C3)
- ANKRD12 (ankyrin repeat domain 12)
- ANXA11 (annexin A11)
- APOOL (apolipoprotein O like)
- ARG1 (arginase 1)
- ASB4 (ankyrin repeat and SOCS box containing 4)
- ASRGL1 (asparaginase and isoaspartyl peptidase 1)
- ATP2A3 (ATPase sarcoplasmic/endoplasmic reticulum Ca2+ transporting 3)
- ATP6V0A2 (ATPase H+ transporting V0 subunit a2)
- B9D2 (B9 domain containing 2)
- BAX (BCL2 associated X, apoptosis regulator)
- BIN3 (bridging integrator 3)
- BTF3P11 (basic transcription factor 3 pseudogene 11)
- C11orf71 (chromosome 11 open reading frame 71)
- C2CD5 (C2 calcium dependent domain containing 5)
- CALM1 (calmodulin 1)
- CBLL1 (Cbl proto-oncogene like 1)
- CCHCR1 (coiled-coil alpha-helical rod protein 1)
- CD81 (CD81 molecule)
- CDC14A (cell division cycle 14A)
- CLN3 (CLN3 lysosomal/endosomal transmembrane protein, battenin)
- CRYGB (crystallin gamma B)
- DCAF11 (DDB1 and CUL4 associated factor 11)
- DDX31 (DEAD-box helicase 31)
- DLG1 (discs large MAGUK scaffold protein 1)
- DNAJC6 (DnaJ heat shock protein family (Hsp40) member C6)
- DNTTIP2 (deoxynucleotidyltransferase terminal interacting protein 2)
- DYNC1LI2 (dynein cytoplasmic 1 light intermediate chain 2)
- EIF3A (eukaryotic translation initiation factor 3 subunit A)
- EIF4B (eukaryotic translation initiation factor 4B)
- EP300 (EP300 lysine acetyltransferase)
- FLNA (filamin A)
- FLT1 (fms related receptor tyrosine kinase 1)
- GUF1 (GTP binding elongation factor GUF1)
- HNRNPA3 (heterogeneous nuclear ribonucleoprotein A3)
- HSDL2 (hydroxysteroid dehydrogenase like 2)
- HUNK (hormonally up-regulated Neu-associated kinase)
- HUS1 (HUS1 checkpoint clamp component)
- IFI44L (interferon induced protein 44 like)
- IFT81 (intraflagellar transport 81)
- IGSF3 (immunoglobulin superfamily member 3)
- IKZF1 (IKAROS family zinc finger 1)
- IL16 (interleukin 16)
- INPP5B (inositol polyphosphate-5-phosphatase B)
- ITGA4 (integrin subunit alpha 4)
- JUN (Jun proto-oncogene, AP-1 transcription factor subunit)
- KCNH6 (potassium voltage-gated channel subfamily H member 6)
- LOC145678
- LOXL1 (lysyl oxidase like 1)
- MAP2K2 (mitogen-activated protein kinase kinase 2)
- MATCAP2 (microtubule associated tyrosine carboxypeptidase 2)
- MBNL2 (muscleblind like splicing regulator 2)
- MEIS3P1 (Meis homeobox 3 pseudogene 1)
- MOG (myelin oligodendrocyte glycoprotein)
- MTMR7 (myotubularin related protein 7)
- NBR1 (NBR1 autophagy cargo receptor)
- NCK1 (NCK adaptor protein 1)
- NCR3 (natural cytotoxicity triggering receptor 3)
- NPEPL1 (aminopeptidase like 1)
- NPM1 (nucleophosmin 1)
- NR2F6 (nuclear receptor subfamily 2 group F member 6)
- OR10J1 (olfactory receptor family 10 subfamily J member 1)
- P2RY13 (purinergic receptor P2Y13)
- PCLAF (PCNA clamp associated factor)
- PKLR (pyruvate kinase L/R)
- PPFIBP2 (PPFIB scaffold protein 2)
- PPIA (peptidylprolyl isomerase A)
- PRCP (prolylcarboxypeptidase)
- PRDM2 (PR/SET domain 2)
- PRNP (prion protein (Kanno blood group))
- PTGDR (prostaglandin D2 receptor)
- PTK2B (protein tyrosine kinase 2 beta)
- RARB (retinoic acid receptor beta)
- REEP4 (receptor accessory protein 4)
- RPA1 (replication protein A1)
- RREB1 (ras responsive element binding protein 1)
- RSU1 (Ras suppressor protein 1)
- RTN3 (reticulon 3)
- SLC25A4 (solute carrier family 25 member 4)
- SMARCA4 (SWI/SNF related BAF chromatin remodeling complex subunit ATPase 4)
- SNCA (synuclein alpha)
- SOX11 (SRY-box transcription factor 11)
- TAF11 (TATA-box binding protein associated factor 11)
- TCF12 (transcription factor 12)
- TGM2 (transglutaminase 2)
- WNT7A (Wnt family member 7A)
- WSB2 (WD repeat and SOCS box containing 2)
- ZNF10 (zinc finger protein 10)

Down-regulated or lower (63):
- ACSBG1 (acyl-CoA synthetase bubblegum family member 1)
- ADM (adrenomedullin)
- ALG12 (ALG12 alpha-1,6-mannosyltransferase)
- ALX3 (ALX homeobox 3)
- AMACR (alpha-methylacyl-CoA racemase)
- ANK2 (ankyrin 2)
- AOX1 (aldehyde oxidase 1)
- APBB2 (amyloid beta precursor protein binding family B member 2)
- APOC4 (apolipoprotein C4)
- APOL1 (apolipoprotein L1)
- AQP1 (aquaporin 1 (Colton blood group))
- ARHGAP22 (Rho GTPase activating protein 22)
- ARHGAP25 (Rho GTPase activating protein 25)
- ARHGAP33 (Rho GTPase activating protein 33)
- ARHGAP35 (Rho GTPase activating protein 35)
- ATP2C1 (ATPase secretory pathway Ca2+ transporting 1)
- AURKA (aurora kinase A)
- BCR (BCR activator of RhoGEF and GTPase)
- BHLHE40 (basic helix-loop-helix family member e40)
- C10orf95 (chromosome 10 open reading frame 95)
- CA4 (carbonic anhydrase 4)
- CACNB1 (calcium voltage-gated channel auxiliary subunit beta 1)
- CARMIL1 (capping protein regulator and myosin 1 linker 1)
- CCDC15 (coiled-coil domain containing 15)
- CCL18 (C-C motif chemokine ligand 18)
- CCL19 (C-C motif chemokine ligand 19)
- CCL5 (C-C motif chemokine ligand 5)
- CD163 (CD163 molecule)
- CDC40 (cell division cycle 40)
- CHIC2 (cysteine rich hydrophobic domain 2)
- CHMP6 (charged multivesicular body protein 6)
- CHRNG (cholinergic receptor nicotinic gamma subunit)
- CLEC7A (C-type lectin domain containing 7A)
- CROCCP3 (CROCC pseudogene 3)
- DACH1 (dachshund family transcription factor 1)
- DENR (density regulated re-initiation and release factor)
- DICER1 (dicer 1, ribonuclease III)
- EED (embryonic ectoderm development)
- EHD1 (EH domain containing 1)
- EHMT1 (euchromatic histone lysine methyltransferase 1)
- EIF5A (eukaryotic translation initiation factor 5A)
- FAM149B1 (family with sequence similarity 149 member B1)
- FAM153A (family with sequence similarity 153 member A)
- FGFR4 (fibroblast growth factor receptor 4)
- FPGS (folylpolyglutamate synthase)
- GABRR2 (gamma-aminobutyric acid type A receptor subunit rho2)
- GATA3 (GATA binding protein 3)
- GNA11 (G protein subunit alpha 11)
- HBB (hemoglobin subunit beta)
- HCG4 (HLA complex group 4)
- HDAC6 (histone deacetylase 6)
- IKBKB (inhibitor of nuclear factor kappa B kinase subunit beta)
- IL13RA1 (interleukin 13 receptor subunit alpha 1)
- IL4R (interleukin 4 receptor)
- ITPK1 (inositol-tetrakisphosphate 1-kinase)
- LINC01565 (long independently transcribed non-coding RNA 1565)
- MTCL1 (microtubule crosslinking factor 1)
- RUVBL1 (RuvB like AAA ATPase 1)
- SESN1 (sestrin 1)
- SH3BP5 (SH3 domain binding protein 5)
- SKIC2 (SKI2 subunit of superkiller complex)
- TSPAN4 (tetraspanin 4)
- XBP1 (X-box binding protein 1)
